ZNF671
Homo sapiens, CM4AI KOLF21J CRISPRi Gene Perturbation Atlas, Harmonizome

Up-regulated genes (264):
C9, DDX4, TMEM272, SOST, CFAP97D1, ZNF567, C19orf67, GMFB, SOAT2, ACRBP, ADAMTS7, ALAS2, CCDC187, CCDC17, CAPN9, CDH17, CD248, GIMAP4, VEPH1, PFKFB2, OGFR, EDN2, QRFP, CD177, DQX1,
ATP1A3, SNTG2, FXYD3, CLDN34, DNAJC8, ADAM29, CLEC18A, CCDC89, TTC9B, GPX5, CELA3A, IRF4, COL15A1, MORC1, SCGB1A1, ABCA6, DAND5, TCF21, LOC107986837, LRIT3, CD200R1, CCNL2, OR52H1, GASK1B, PHACTR1,
SMLR1, ZNF16, CGA, MAP3K11, CD36, BFSP2, TREM1, CRYGS, LRRC31, SPATA31G1, VMA21, CD19, ADAM20, DCDC2B, SKOR1, TAF7L, SMYD1, TSKU, POTEC, TSTD2, COL9A3, CTSG, TYW1, PCDHB10, ATP6V0D2,
BTN1A1, MUC1, TMCO2, VSTM5, SYTL5, NTRK1, COA3, ZNF705D, ALDOB, EVC, TM9SF3, CASP4, PRSS36, ACY3, MIA, OLA1, HBA1, TRPC5OS, ZNF148, CARNS1, DAW1, SERTAD1, SYCP3, TRPC1, SLC35F3,
ARHGAP4, BRD10, RNF148, ITPKA, ATG2B, BIRC3, TRIM10, SPATA31A1, C1orf198, SPATS1, TSC22D3, CD6, TBX10, RBM14, SCG2, BTNL2, BCL2L15, LY6G6C, CPA2, GUCA1C, SEMA5A, ITGB7, SPINT3, STRIP2, TM4SF19,
H4C6, RNF144A, MAGEB17, HEATR9, SLC6A12, FLOT1, CTSO, FAM153A, PCP2, RSPH14, GLT6D1, ZNF517, PHRF1, TLCD5, PRDM7, IL19, MLC1, EPHB3, H2BC8, C21orf140, ABHD1, TRIM69, MISP, ADGRG7, FGB,
MUC22, KCNK7, UCN, ARSI, CBY2, KCNE1, COL17A1, SLC22A14, NPIPB8, CHI3L1, HERC6, TNS4, TNFSF18, TREH, TAL2, LOC124909439, CHMP2B, FAM187B, PLA2G4E, DPF3, TG, COX8C, FGD2, PKP1, FBXW10B,
CCDC154, CIMIP2C, ABCA4, ISLR, INHBE, TYK2, LRRC74A, SLC36A3, PITX3, VCX3A, MEIG1, ZNF578, CDKN2C, NLN, ORM2, RSPO1, PROB1, KLK7, CRTAM, PRR22, LMAN1, DUSP13B, B3GNT3, IHH, SLC6A7,
WDR87, DHRS9, PRH2, CD86, CRYBB2, SGCE, PRR15L, PCDHGA3, LRRC55, IL22RA2, MUC17, CDK8, KCNT1, DLK2, CCDC51, ABT1, TYRP1, UVRAG, PITX2, NEUROD2, NNMT, CHRD, SLC35D3, HAPSTR2, CIMIP2B,
CFAP58, OR3A1, SHD, AVPR1B, CHRFAM7A, MNX1, SBF1, SPI1, TSKS, GALNT15, NT5DC1, SPOCK2, CCDC183, MYL10, NLRC4, DKK2, EN2, APOL6, C1QTNF7, CCN5, ASCL3, WNT9B, ADAD2, ALX4, XCR1,
KCTD4, PLEKHG4, PCDHAC1, GABRA3, CTPS2, SHC2, ELSPBP1, KLF5, DUSP10, CCER2, ARSL, TRIM29, PDYN, GPR119
